Organism: Mus musculus
Source: Enrichr library Drug Perturbations from GEO
Set type: genes differentially expressed after treatment with a drug or compound
Resource: http://www.ncbi.nlm.nih.gov/geo/

Up-regulated or higher (413):
1110004F10Rik, 9530068E07Rik, Abcg1, Acly, Acp5, Actg1, Ahcyl1, Akr1a1, Alas1, Aldoa, Amy2a4, Amy2a5, Anapc5, Anp32b, Anxa5, Apobec1, Apoe, App, Arf1, Arf4, Arl1, Arpc1a, Asah1, Asns, Atp1b3,
Atp2a3, Atp5f1a, Atp6v0b, Atp6v0c, Atp6v1b2, Atp6v1c1, Atp6v1g1, Atraid, AU020206, B2m, Baz1b, BC004004, Becn1, Bgn, Bnip3l, Brk1, Bsg, Btg1, C1qc, C3, C4a, Calm2, Camk2b, Ccdc6, Ccng1,
Ccnl2, Cct4, Cct5, Cd14, Cd164, Cd47, Cd63, Cd74, Cd93, Cdc42, Cebpd, Chd4, Chga, Chgb, Clk1, Clptm1l, Cltc, Clu, Cnn3, Cnot1, Cnpy2, Col4a1, Col4a2, Col5a2, Colgalt1,
Commd4, Copa, Cp, Cpe, Creg1, Crtap, Cst3, Cstb, Ctbp1, Ctnnb1, Ctsa, Ctsb, Ctsd, Ctsh, Ctsl, Ctss, Ctsz, Cul1, Cxcl9, Cyba, Dad1, Dcn, Ddit4, Ddost, Ddx17,
Ddx39b, Degs1, Dmbt1, Dnaaf10, Dnajb11, Dscaml1, Dstn, Dusp1, Dusp2, Dynll1, Eef1a1, Eef2, Ei24, Eif1, Eif3c, Eif4a2, Elovl5, Enpp2, Ephx1, Erdr1x, Ergic3, Ero1b, Erp44, Errfi1, Esd,
Etnk1, Fabp5, Fam120a, Fam171a1, Fkbp1a, Fkbp2, Fkbp5, Fkbp9, Fndc3a, Fth1, Ftl1-ps2, G6pc2, Gaa, Gabarap, Gabarapl1, Gapdh, Gatm, Gc, Gcg, Gdi1, Gga2, Glycam1, Gm10845, Gm11847, Gm14326,
GM19558, Gm2a, Gnas, Gng12, Gorasp2, Gps1, Grina, Gtf2b, Gtf2i, Gusb, H2-Aa, H2-Ab1, H2-D1, H2-Eb1, H2-K1, H2-K2, H2-Q7, H2-T11-ps, H2-T22, H2af-ps2, H3f3a, H3f3b, Hadhb, Hbs1l, Hexa,
Hif1a, Hprt1, Hsbp1, Hsp90aa1, Hsp90ab1, Hsp90b1, Hspa5, Hspa8, Hsph1, Htra1, Iapp, Dap, Id2, Ifi27, Ifi30, Ifitm3, Igfbp3, Igha, Ighg2b, Il18bp, Ins1, Ins2, Itgb1, Itgb2, Itm2b, Itm2c,
Jak1, Jtb, Kdelr1, Klk1, Klk1b22, Krt7, Krtcap2, Lamp1, Laptm4a, Laptm4b, Laptm5, Leprot, Litaf, LOC100043921, LOC100504882, Lrba, Ly6e, Lyz2, Macf1, Maged1, Man2a1, Man2b1, Manf, Marchf5, Marchf6,
Marcks, Mcfd2, Mcl1, Mettl9, Mfge8, Morf4l2, Mpeg1, Mrfap1, Psap, Myl12b, Mylk, Nans, Nckap1, Ndfip1, Ndrg1, Ndufa9, Ndufb5, Ndufs2, Ndufs3, Nek7, Nfkb1, Nisch, Nono, Npc1, Npc2,
Npm1, Nrp1, Nucb1, Nucb2, Nucleolin, Nudt3, Ociad1, Oga, Ostc, Ostf1, Pabpc1, Pam, Park7, Pcbd1, Pcbp1, Pcsk1, Pcsk2, Pdia3, Pdia6, Pea15a, Peg3, Per1, Pgam1, Pla2g7, Pld3,
Plin2, Pnliprp1, Pnliprp2, Pnrc2, Rbp4, Polr2m, Ppia, Ppp2r5c, Prdx1, Prkacb, Prkar1a, Prnp, Prpf6, Prpf8, Prss2, Psma3, Psma6, Psmb4, Psmb8, Psmc2, Ptma, Ptp4a3, Ptpn1, Pttg1ip, Rab14,
Rab18, Rab5if, Rack1, Ran, Rasa3, Rbbp7, Rbx1, Rdx, Resp18, Rgs2, Rnase4, Rnasek, Rnaset2a, Rnf181, Rnf19a, Rpl10, Rpl21, Rpl28, Rpl3, Rpl6, Rpl7a, Rpn2, Rps10, Rps16-ps2, Rps2,
Rps26, Rps3, Rps3a1, Rsrp1, Rtn4, Sar1a, Saraf, Sat1, Scamp3, Scarb2, Scg2, Scg3, Scg5, Sdhc, Selenof, Selenot, Serinc3, Serpina1b, Serpina1e, Serpina3g, Serpina3n, Serping1, Serpinh1, Sf3b1, Spp1,
Sh3bgrl, Shisa5, Slc25a36, Slc25a4, Slc38a4, Slc3a2, Slc50a1, Smarca2, Smim14, Snrk, Snx3, Snx4, Snx6, Sod1, Sparc, Sptbn1, Sqstm1, Srsf11, Ssr2, Ssr3, Sst, Stx4a, Sumo3, Surf4, Tab2,
Tgtp1, Timm23, Tmed10, Tmed3, Tmed4, Tmem123, Tmem165, Tmem176a, Tmem176b, Tmod3, Tmx1, Tnrc6a, Tpm1, Tpm4, Tram1, Trp53inp2, Tsc22d1, Tspan7, Tspyl4, Twsg1, Txn1, Txnip, Uba5, Ubb, Ubc,
Ube2b, Ube2v1, Unc50, Vcam1, Vdac3, Vmp1, Wnk1, Ybx1, Ywhah, Ywhaq, Zfp36l2, Zwint

Down-regulated or lower (187):
Rplp0, Tff3, Plac8, Cela2a, Snrpb, Tpt1, Psme2, Pigk, Rps23, Atp5c1-ps, Gp9, Rps15a, Gm6570, Ndufa5, Atp5if1, Hadh, Ighg1, Fabp2, Fh1, Sycn, Cdc20, Rpl37a, Iglc2, Try10, Cd48,
Cd79b, Ctrb1, Srst, Rps27a, Prss3b, Ppy, Hdgf, Ahcy, Ddx6, H2-Q1, Eif4g1, Actb, Sem1, Nomo1, Selenoh, Rps5, Rpl22l1, Plk3, Mdh2, Comtd1, Idi1, Crip1, Pcdha12, D18ERTD232E, Ctrl,
Sec14l2, Rpsa-ps10, Rpl23a, Mela, Capza2, Hbb-b1, Rps17, Gsk3a, Mllt3, Ppp1r18, Cfap68, H3c14, Lmbr1l, Pigr, Sprr2i, Psmd9, Cyp3a11, Phxr5, Clps, Cks2, Pla2g4f, Psma5, Apoc2, Apoa4, Rpl18,
Ly86, Tnp1, Hgs, Smarcc1, Atp5mk, Rplp1, Ckmt1, Rps18-ps6, Rac2, Snrp1c-ps2, Snrpd2, Tomm34, Sprr2g, Calml4, Rpl14, Grin2c, A4galt, Tff2, Midn, Gsto1, Apoa1, Cox7b, Rpl8, Osbp, Hnrnpm,
Ms4a1, Lgals4, Rps27rt, Tmem70, Coro1a, Cel, H2ac6, Gpcpd1, Uqcrh, Ppa1, Fbl, Igkv6-23, Ugt1a10, Krt20, Cox7a2, Cyp2d26, Gnai3, Calm1, Rps13, Rpl34, Rpl41, Ldha, Atp6ap1, Reg3g, Hmgn1,
Pla2g1b, Ptprcap, Pfn1, Zfp94, Cd53, Trav9d-3, Myh9, Jund, Cox7c, Tmsb10, LOC381765, Rps28, Ugdh, Sumo1, Mt2, Rpl37, Lat2, Loricrin, Gm15772, Arhgdib, Pnp, Reg3b, Arl2bp, Psmd5, Sf3a2,
Igkc, Fabp1, Rps7, Actr3, Top1, Acsl5, Rflnb, Muc17, Ranbp1, S100g, Rpl13a, Krt8, Grcc10, Pdc, Yipf4, Igkv6-15, Lsm7, Gar1, Muc13, Med27, Twist2, Snu13, Eif2s3x, Csde1, Smdt1,
Gstm3, Hba-a1, Sprr2e, Cox6a1, Krtap5-1, Slpi, Kcnj9, Sprr2a1, Zg16, Cela1, Atp5mj, Cbfb

Set: cyclophosphamide 2907 mouse GSE2254 sample 3626
Study: GSE2254
